Organism: Homo sapiens
Source: Harmonizome dataset LINCS L1000 CMAP Signatures of Differentially Expressed Genes for Small Molecules
Set type: small molecule perturbation
Association: gene-small molecule associations by differential expression of gene following small molecule perturbation
Measurement: gene expression by L1000 assay

Increased expression (38):
1060P11.3, ABAT, ANXA4, APOBEC3G, AREG, ATP6V1D, BAX, BLNK, CD9, CPA3, CSF2RB, DDB2, DDIT4, DEFB1, EPHA2, F5, FAS, FDXR, FOSL1, GADD45A, KLK5, LGALS1, MSMO1, PDGFA, PLXNB2,
PPP1R3C, PYCARD, S100A8, SESN1, SFN, SYNGR1, TP53I3, TRIM22, TST, VAMP1, VAMP8, YPEL5, ZSWIM8

Decreased expression (22):
- EIF5 (eukaryotic translation initiation factor 5)
- PTP4A2 (protein tyrosine phosphatase 4A2)
- TNC (tenascin C)
- C3 (complement C3)
- ODC1 (ornithine decarboxylase 1)
- CDC42 (cell division cycle 42)
- PRKCD (protein kinase C delta)
- NFIB (nuclear factor I B)
- KIF14 (kinesin family member 14)
- CP (ceruloplasmin)
- UBE2S (ubiquitin conjugating enzyme E2 S)
- C6orf62 (chromosome 6 open reading frame 62)
- PLK1 (polo like kinase 1)
- MAGEA6 (MAGE family member A6)
- TOP2A (DNA topoisomerase II alpha)
- KPNB1 (karyopherin subunit beta 1)
- KIF20A (kinesin family member 20A)
- EIF1AX (eukaryotic translation initiation factor 1A X-linked)
- PODXL (podocalyxin like)
- CDK6 (cyclin dependent kinase 6)
- MAGEA3 (MAGE family member A3)
- LIMCH1 (LIM and calponin homology domains 1)

Gene list: BRD-K97863768_-666_MCF7_24.0_h_10.0_um
